CRCGN017_MCF10A.WT.HP_24H:P04
Homo sapiens, Harmonizome dataset Carcinogenome Chemical Perturbation Carcinogenicity Signatures

reserpine 101.21 um perturbation at 24 h in MCF10A.WT.HP (Carcinogenome)

Set type: small molecule perturbation
Association: gene-small molecule perturbation associations by differential expression of gene following small molecule perturbation
Measurement: gene expression by L1000 assay

Increased expression (60):
- CCP110 (centriolar coiled-coil protein 110)
- INSIG1 (insulin induced gene 1)
- STK10 (serine/threonine kinase 10)
- CXCR4 (C-X-C motif chemokine receptor 4)
- SNAP25 (synaptosome associated protein 25)
- COMP (cartilage oligomeric matrix protein)
- HMGCR (3-hydroxy-3-methylglutaryl-CoA reductase)
- ACAA1 (acetyl-CoA acyltransferase 1)
- TIMM17B (translocase of inner mitochondrial membrane 17B)
- NOSIP (nitric oxide synthase interacting protein)
- IGHMBP2 (immunoglobulin mu DNA binding protein 2)
- SLC2A6 (solute carrier family 2 member 6)
- FIS1 (fission, mitochondrial 1)
- GNA15 (G protein subunit alpha 15)
- TBX2 (T-box transcription factor 2)
- NUP133 (nucleoporin 133)
- RRS1 (regulator of ribosome synthesis 1)
- NADSYN1 (NAD synthetase 1)
- DENND10 (DENN domain containing 10)
- TEX2 (testis expressed 2)
- RAB5B (RAB5B, member RAS oncogene family)
- FDFT1 (farnesyl-diphosphate farnesyltransferase 1)
- ADD3 (adducin 3)
- ELOVL6 (ELOVL fatty acid elongase 6)
- SARAF (store-operated calcium entry associated regulatory factor)
- GRB10 (growth factor receptor bound protein 10)
- DNAJB14 (DnaJ heat shock protein family (Hsp40) member B14)
- TRIM11 (tripartite motif containing 11)
- MAP7 (microtubule associated protein 7)
- COL16A1 (collagen type XVI alpha 1 chain)
- ACLY (ATP citrate lyase)
- IPO13 (importin 13)
- NMRK1 (nicotinamide riboside kinase 1)
- CRYM (crystallin mu)
- SRP14 (signal recognition particle 14)
- LOC124908558 (X antigen family member 1-like)
- MVD (mevalonate diphosphate decarboxylase)
- P3H1 (prolyl 3-hydroxylase 1)
- CTNNAL1 (catenin alpha like 1)
- EVX1 (even-skipped homeobox 1)
- CNRIP1 (cannabinoid receptor interacting protein 1)
- COPS5 (COP9 signalosome subunit 5)
- SLC27A3 (solute carrier family 27 member 3)
- SYT1 (synaptotagmin 1)
- TMBIM6 (transmembrane BAX inhibitor motif containing 6)
- ZBTB11 (zinc finger and BTB domain containing 11)
- RAB11FIP5 (RAB11 family interacting protein 5)
- GSTK1 (glutathione S-transferase kappa 1)
- SQSTM1 (sequestosome 1)
- KCTD17 (potassium channel tetramerization domain containing 17)
- PKN1 (protein kinase N1)
- UBQLN2 (ubiquilin 2)
- FCHO1 (FCH and mu domain containing endocytic adaptor 1)
- SLC35A1 (solute carrier family 35 member A1)
- MKRN1 (makorin ring finger protein 1)
- UBXN2B (UBX domain protein 2B)
- ESYT1 (extended synaptotagmin 1)
- GARRE1 (granule associated Rac and RHOG effector 1)
- MAPKBP1 (mitogen-activated protein kinase binding protein 1)
- SQLE (squalene epoxidase)

Decreased expression (51):
- TIMM9 (translocase of inner mitochondrial membrane 9)
- PCNA (proliferating cell nuclear antigen)
- BAG3 (BAG cochaperone 3)
- SLC35B1 (solute carrier family 35 member B1)
- PARP2 (poly(ADP-ribose) polymerase 2)
- CCNB1 (cyclin B1)
- CLTB (clathrin light chain B)
- HMG20B (high mobility group 20B)
- NT5DC2 (5'-nucleotidase domain containing 2)
- C1QBP (complement C1q binding protein)
- MAPKAPK3 (MAPK activated protein kinase 3)
- SLN (sarcolipin)
- TRIP10 (thyroid hormone receptor interactor 10)
- GRB2 (growth factor receptor bound protein 2)
- PRKAB2 (protein kinase AMP-activated non-catalytic subunit beta 2)
- PFN1 (profilin 1)
- HCFC1R1 (host cell factor C1 regulator 1)
- DNTTIP2 (deoxynucleotidyltransferase terminal interacting protein 2)
- RFC2 (replication factor C subunit 2)
- AXIN1 (axin 1)
- APEX1 (apurinic/apyrimidinic endodeoxyribonuclease 1)
- DCP1A (decapping mRNA 1A)
- ETS1 (ETS proto-oncogene 1, transcription factor)
- EXOSC4 (exosome component 4)
- YAP1 (Yes1 associated transcriptional regulator)
- PFDN1 (prefoldin subunit 1)
- FERRY3 (FERRY endosomal RAB5 effector complex subunit 3)
- BAD (BCL2 associated agonist of cell death)
- SERPINB2 (serpin family B member 2)
- NGRN (neugrin, neurite outgrowth associated)
- SPDL1 (spindle apparatus coiled-coil protein 1)
- TYRP1 (tyrosinase related protein 1)
- DSG1 (desmoglein 1)
- FABP5 (fatty acid binding protein 5)
- THAP11 (THAP domain containing 11)
- DCK (deoxycytidine kinase)
- VDAC1 (voltage dependent anion channel 1)
- TMEM100 (transmembrane protein 100)
- PPP1R13L (protein phosphatase 1 regulatory subunit 13 like)
- PELI2 (pellino E3 ubiquitin protein ligase family member 2)
- SCYL3 (SCY1 like pseudokinase 3)
- CLEC5A (C-type lectin domain containing 5A)
- CSTF1 (cleavage stimulation factor subunit 1)
- GCFC2 (GC-rich sequence DNA-binding factor 2)
- IFNB1 (interferon beta 1)
- PSMA5 (proteasome 20S subunit alpha 5)
- DCLRE1B (DNA cross-link repair 1B)
- EMC9 (ER membrane protein complex subunit 9)
- FHIT (fragile histidine triad diadenosine triphosphatase)
- ADGRL3 (adhesion G protein-coupled receptor L3)
- PRMT5 (protein arginine methyltransferase 5)
